# TNFSF13

Organism: Homo sapiens
Source: Harmonizome dataset LINCS L1000 CMAP CRISPR Knockout Consensus Signatures
Set type: gene perturbation
Association: gene-gene associations by differential expression of gene A following perturbation of gene B
Measurement: gene expression by L1000 assay

tumor necrosis factor (ligand) superfamily, member 13. The protein encoded by this gene is a member of the tumor necrosis factor (TNF) ligand family. This protein is a ligand for TNFRSF17/BCMA, a member of the TNF receptor family. This protein and its receptor are both found to be important for B cell development. In vitro experiments suggested that this protein may be able to induce apoptosis through its interaction with other TNF receptor family proteins such as TNFRSF6/FAS and TNFRSF14/HVEM. Alternative splicing results in multiple transcript variants. Some transcripts that skip the last exon of the upstream gene (TNFSF12) and continue into the second exon of this gene have been identified; such read-through transcripts are contained in GeneID 407977, TNFSF12-TNFSF13. [provided by RefSeq, Oct 2010] (NCBI Entrez Gene Database, 8741)

Increased expression (250):
TIMM22, S100A9, S100A12, ANXA3, LCN2, BASP1, CNTN1, CXCL1, CXCL8, S100A8, NPY, SERPINB2, RHOB, CSTA, LYZ, PROM1, MRPS16, ZIC1, CITED2, AZU1, CDH3, TIMM9, SNCA, CTSG, CRISP3,
DEFA4, SVIL, SELENOW, SPOCK1, MMP9, MS4A3, LTF, ANO10, TPM4, LGALS3, ALDH1A3, ZDHHC6, CYFIP2, TNFSF10, PPBP, ELANE, GSTP1, DAPK1, IFI6, LMO2, SNAP25, DNMT3A, IFI44, PDGFC, TNC,
B4GALT5, SLC1A1, CEACAM8, MN1, MEIS1, CSGALNACT1, CAMP, MXRA7, GSTM3, RGL1, IPO13, ADGRE1, IFI44L, SC5D, PTHLH, ANPEP, PDLIM4, RNASE3, EXOSC4, PPM1H, TARP, PDZK1IP1, WNT5A, SLC31A2, GALNT14,
RCAN1, SLC4A4, ISG15, SELL, BPI, S100A11, STUB1, TCN1, CST7, RPL36, AKR1C3, CADPS2, LIMA1, HOMER3, SAMD4A, RNF167, IL1RN, TRIM22, SPATA20, CEMIP, GAS1, DIXDC1, H2AC25, MYCN, ICAM2,
CHN2, NQO1, STK39, ZBTB18, CPVL, IFRD2, LILRA2, PLOD2, HCP5, CDR2L, BCL2A1, HDAC4, ELK3, MX1, TPD52L1, P4HA2, S100P, NIPSNAP1, MAFB, JMJD6, XPNPEP1, PAX6, SELENOP, MID1IP1, BTG1,
GPX7, SGK1, SYNE1, SLC6A14, CASP7, KRT17, MSRB1, NIBAN1, PITPNC1, IDH2, ITGB3, ALOX5AP, RWDD2B, LOX, MAP2K5, BMP2, NRIP1, BIK, RNF144A, CFP, PSMB9, MSRB2, OSMR, MGAM, CORO1A,
FBN2, TMCC1, GLCE, YPEL5, JAK1, TNFRSF10B, CLDN10, MPO, FXYD3, LYST, RRAGD, CDA, CBR3, BAZ2B, PIK3IP1, CNN3, PADI4, BPIFA1, SLC44A4, CXCL6, PRUNE2, NDFIP1, SLC35A3, ARHGAP29, ORMDL2,
SLC22A4, PSMB8, ASPH, CST3, LY75, HDDC2, SESN1, MVP, CD3D, OAT, TMED3, GUCY2C, MAL, TNFSF4, DEFB1, KLK11, COQ9, SLC24A3, SRPRB, NAV3, XAF1, PTK2, LST1, MZT2A, TSPAN1,
HSPA1A, MMP8, WWTR1, CDC42SE1, OXLD1, KDSR, SLC16A4, SMS, PLAAT4, CSRP2, SLC15A2, RASSF2, OGFOD1, TYROBP, WDR47, RASGRP1, SPART, SPRR1B, PRKAR2B, PFKFB3, FHIT, CD74, POLR2I, PPP3CB, SPRR2B,
KLK6, PRTN3, NME4, ARMCX3, BST2, CRYL1, CCDC6, ERG, CYTL1, CDKN2C, ZNF106, ZSWIM8, UROS, RNASE2, MNAT1, MXI1, BBOX1, MYBPC1, RAB23, NREP, SLC25A16, GOLM1, ABHD5, STAT1, SPINK2

Decreased expression (248):
USP7, FRZB, JCHAIN, PUF60, RPS4Y1, SPINK1, CHEK2, DSP, HPGD, AEBP1, CCNB1, C3, PTN, EIF1AY, HLA-DQA1, CDH1, PDGFRA, KRT19, DCN, TMEM255A, GPX2, COL14A1, SLIT2, ASNS, MMP12,
GNAS, EMP1, ASPN, ADH1B, MYH11, FABP4, KDM5D, CD40, SNX7, TMEM176B, MXRA5, FABP7, DACH1, CFH, TM9SF3, MBD1, TPD52, UBE2S, COL5A2, HMGB2, NELL2, FBLN5, CD36, PLPP3, CLEC2B,
CCN2, TPSAB1, FGB, CFD, DDX3Y, CTSK, RBM34, CHAC1, AURKB, AGR2, LRRC15, TMEM176A, CTNND1, KRT15, CPA3, FBLN1, A2M, MPC2, IGF1, NEDD9, NR2F1, LUM, NID1, PAPSS1, COL3A1,
CXADR, LGALS4, S100A10, TNFRSF17, GAPDH, CEACAM7, LEFTY1, RGCC, NOTCH1, EIF5A, MUC5B, TOX3, SFRP4, PTPRN2, MAGEA3, TRPA1, SCGB1D2, GSTT1, HMGCS2, HDAC1, UGT2B17, SCGB2A2, FCGBP, GRIA2, UXT,
ID1, FGF9, NPIPB3, GARS1, ANG, RASA4, ID4, COL1A2, SCUBE2, INHBB, TNS3, SQLE, SPON2, FOXA2, TMEM158, FCGR2B, MOXD1, GLOD4, KRT8, PPFIBP2, FTH1, DDAH2, KRT20, NDC80, GLDC,
RRM1, ANOS1, FBLN2, CCR2, BCAP31, USP9Y, PON3, GLUL, NFATC3, THBS2, THY1, SERPING1, ITM2C, ZNF331, PBX3, C1R, RUBCNL, CES1, SELENBP1, CST1, FGG, PTGER4, SYNGR3, MS4A12, COL10A1,
PDGFRL, SCNN1A, RAI2, NCOA6, NEK2, FGA, MARCHF1, SERPINF1, NFATC1, PRC1, PNOC, TM6SF1, EPB41L3, PTCH1, MCM3, SCD5, SLC39A8, DCLK1, SEPTIN11, CES3, HNRNPM, APOC1, RCAN2, PMP22, MBOAT7,
CEP15, TCF21, ARL6IP1, PPL, ACP5, COL6A1, PDZRN3, TAGLN, HK2, VCP, FZD5, POLG2, SLC20A1, UCHL3, CDC25B, PSMC2, CYP4B1, CYFIP1, EGR2, SLAMF7, TDP2, SERINC5, PID1, RRBP1, NDNF,
TGM2, SPINK5, OGN, GPM6B, ODC1, GCG, HNRNPD, C4BPA, PODXL, SCNN1B, GREM1, ZG16, HSPA6, CEACAM5, FMOD, PTBP1, LITAF, RAC1, EXOSC10, EPS8L2, GREM2, HSD17B2, NAE1, OLFML1, STK10,
MEF2C, HGF, ITGBL1, ELF3, RHBDF1, C1S, JAM3, PRPF3, BLNK, ECPAS, EPCAM, PRPF31, TRIM36, UGT2B15, LRRC31, SUV39H1, RARRES2, NFASC, STEAP3, SMARCE1, NSD2, KDR, ARSL

Link: https://ncbi.nlm.nih.gov/gene/8741
